Bendamustine_SW 1271
Homo sapiens, Harmonizome dataset Tahoe Therapeutics Tahoe 100M Perturbation Atlas

Bendamustine perturbation in SW 1271 cell line (Tahoe Therapeutics)

Set type: drug perturbation
Association: gene-drug perturbation associations by differential expression of gene following drug perturbation
Measurement: gene expression by RNA-seq

Increased expression (100):
HSP90AA1, TOP2A, ERO1A, PTMA, WAC, POTEF, MACF1, ZC3HAV1, KIF5B, HSP90AB1, TNIP1, VIM, RPS8, FTH1, CENPF, BNIP3L, HNRNPM, STAT1, INSIG1, RPS6, NCKAP1, GBE1, LUC7L3, CXCL8, CTNNB1,
ANXA2, ARID2, NAMPT, PKM, CTNNA1, QKI, APOLD1, HNRNPC, SPAG9, NUP58, PDPK1, CARD16, ETS1, DHX15, FXR1, FN1, HSPA9, GARS1, DIAPH3, ATP5F1E, FOXK2, TXNRD1, KPNA2, RLIM, MYL6,
DSCAM, ESYT2, MBNL2, RAI1, ENO1, DNAJC1, PSMA7, CIB1, HSPA8, CALR, HNRNPA1, PITPNB, SLC2A3, HNRNPH1, RTN4, SERINC3, LRRFIP1, SUZ12, YWHAG, ADAM10, RPS19, RAD23B, MSN, SMAP1, VPS72,
FAR1, PJA2, RIGI, RPL3, GGNBP2, LOC102724023, GADD45B, TRIM44, PPP1R15A, S100A9, AKAP11, EXOC5, OXSR1, TPX2, DNAJC5, PANX1, RIOK3, HILPDA, RPS3, RPL23, TCAF1, DNM1L, DTNA, DYNC1I2, MED4

Decreased expression (100):
GAPDH, SMYD3, TAS2R14, CD44, PHLDB2, RBM39, SMAD3, AKAP13, MT2A, PPFIA1, NEDD4L, OSMR, GPATCH8, CRIM1, CANX, TM4SF1, NCEH1, ARID4B, MBD5, IGFBP3, AHNAK, ATM, HMGA2, POLR2A, EFNA5,
UBE2E2, KMT2E, THSD4, SEMA4B, ZC3H13, APLP2, GPATCH2L, FAF2, UQCC1, DPYD, DST, TAF15, NEDD4, BRAF, NUFIP2, MAP3K20, IL1RAP, COMMD10, RPL4, SPTAN1, EGR1, PCNX4, PDE8A, CEP290, CFDP1,
FNIP1, PPP2CA, ATRN, PRH1, AKAP8L, SEMA3A, ARB2A, CTNND1, ABL2, GPC6, TNRC18, PITPNC1, PRPF8, FUS, PDE10A, ZCCHC7, TLK1, CIRSR, SEPTIN9, PHF14, ZC3H6, MAP4K4, LOC112694756, IARS1, ZC3H11A,
NUP214, MKLN1, RPL37A, RNF169, VCL, ADIPOR2, HELZ, TMTC2, GCC2, ZBTB20, BCKDHB, TGFBR2, RRBP1, PPP2R5C, EPC2, CLASP2, BTG1, TAF1D, EPAS1, PIBF1, ITGA3, JMJD1C, HERC4, ITGA2, CUL3
